Organism: Homo sapiens
Source: Enrichr library LINCS L1000 Chem Pert
Set type: genes differentially expressed after treatment with a drug or compound
Resource: https://clue.io/

Up-regulated or higher (24):
- ZNHIT2 (zinc finger HIT-type containing 2)
- DKFZP434A062 (uncharacterized LOC26102)
- ASMTL (acetylserotonin O-methyltransferase like)
- KCND3 (potassium voltage-gated channel subfamily D member 3)
- RPAP1 (RNA polymerase II associated protein 1)
- ZNF862 (zinc finger protein 862)
- SNCA (synuclein alpha)
- CHRNG (cholinergic receptor nicotinic gamma subunit)
- NOSIP (nitric oxide synthase interacting protein)
- SOX11 (SRY-box transcription factor 11)
- C2CD5 (C2 calcium dependent domain containing 5)
- METTL4 (methyltransferase 4, N6-adenosine)
- FFAR2 (free fatty acid receptor 2)
- BHLHE40 (basic helix-loop-helix family member e40)
- ASF1B (anti-silencing function 1B histone chaperone)
- DPT (dermatopontin)
- ZNHIT6 (zinc finger HIT-type containing 6)
- ADH5 (alcohol dehydrogenase 5 (class III), chi polypeptide)
- LMO4 (LIM domain only 4)
- POLE2 (DNA polymerase epsilon 2, accessory subunit)
- LOC100170939
- USP14 (ubiquitin specific peptidase 14)
- DCT (dopachrome tautomerase)
- ZNF783 (zinc finger protein 783)

Down-regulated or lower (10):
- FOXJ3 (forkhead box J3)
- PAK4 (p21 (RAC1) activated kinase 4)
- PIN1 (peptidylprolyl cis/trans isomerase, NIMA-interacting 1)
- WASHC3 (WASH complex subunit 3)
- BCL7A (BAF chromatin remodeling complex subunit BCL7A)
- NUSAP1 (nucleolar and spindle associated protein 1)
- LBR (lamin B receptor)
- GNB5 (G protein subunit beta 5)
- CALCRL (calcitonin receptor like receptor)
- CCNF (cyclin F)

Gene list: CPC013 MCF7 24H-BRD-K15592317-10.0
